Set: AKT1.CHEK1.GSK3B.LCK.MAP2K1.MAP2K2.MAP2K7.MAPK1.MAPK11.MAPK12.MAPK14.MAPK8.PRKCA.RAF1.ROCK1.RPS6KB1.SGK1 CPC014 VCAP 24H:BRD-K91701654-001-01-5:10
Species: Homo sapiens
Database: KEA3, L1000FWD kinase drug targets library
Content: genes that change under drugs that target the kinase (L1000)

Genes (420):
LSM5, FXYD2, PAX8, ARPP19, CNN1, BPHL, TPM2, CDC45, WDTC1, MT1X, HSPD1, PSMD11, SCYL3, RPL27A, SPDEF, RAB11FIP1, CCN2, ZWINT, PPIE, TLCD3A, PLCB4, SET, CEACAM5, HES1, PCOLCE2,
KRT7, TAF1D, GUSB, RGS13, CES1, UPP1, FCN1, NQO1, FBN2, SEC14L1, EPS8, CDC20, RPS11, MEX3C, NKX3-1, CCNB2, CRK, TMSB15A, RSL1D1, HEXIM1, TRMT5, MICB, RHOF, GGCT, CIRBP,
PSIP1, TSPAN8, MAST3, CFD, KRT19, NCAM1, SYNM, SDC4, PTHLH, S100A9, MFHAS1, SST, PLPP1, RGS16, IFI27, TOMM20, MMP8, UAP1, ADO, ZNF165, MAGEA3, DAPK1, SLC26A3, TOX3, KLK7,
ERBB2, IGFBP6, ABAT, PMF1, ATP1B1, PIM1, FBXW11, CENPU, MANSC1, TXN, CCNB1IP1, H2AZ2, HSPA1A, USPL1, KLK6, SF1, DEFB1, GTPBP8, PCM1, ALB, COL3A1, GATA3, EIF4B, IGFBP3, PCLAF,
KCNJ16, TRIOBP, RNF128, FOXJ3, MCM2, EFEMP1, POSTN, CSRP1, RBP1, PIEZO2, STC1, TUBA1A, MLPH, H1-2, PLA2G2A, AGT, VCAN, DNAJB1, GAD1, GLRX, SESN1, EPB41L3, CHST7, DDX21, MEF2C,
ACSF2, NUCKS1, BCAT1, MAGEA6, FHOD3, GATM, NUP85, POLG2, ARHGDIB, FANCI, CCDC85B, CMAHP, ASAH1, GARRE1, KLF9, MT2A, FBN1, BTG2, NFATC3, CA12, JCHAIN, ZNF354A, CRYAB, PLPP2, SLC11A2,
PTGER4, TRIM16, CAVIN1, LGALS2, ARHGAP32, ELF3, FGL2, PLXND1, CTSG, BTG1, RNMT, HS3ST2, HEBP1, ETS2, FOXC1, APOC1, CALR, TGFA, ANXA1, ELANE, PTP4A1, CDC25B, SELENBP1, CA2, ALDH6A1,
BDKRB1, COL1A2, CDA, FAM3C, L1CAM, SLC39A4, QPRT, SYT17, HSPA12A, WT1, MXI1, AKAP8, SACS, PGD, DCN, ORM1, CXCL8, S100A8, DNAJB9, MSH2, XIST, COL5A2, MATN2, LIMCH1, CHST15,
DPYSL2, CDKN1A, MYH11, YKT6, ITGA5, DGAT1, QSOX1, RPS4Y1, LRRC17, ACTG2, PSMD4, DBT, OPHN1, KLK5, MUC5B, BEX1, ISG20L2, CREB3L1, CEACAM8, GALNT7, MCM5, ANKRD36B, CRYBG1, CH25H, FOLH1,
EREG, CHN2, SLC52A2, SPEN, TCERG1, SOX4, OAT, AQP3, BEX4, ASPH, RUBCN, SEMA3B, ARF4, FABP1, HSPA6, RETREG1, TWF2, LY6E, RNF144A, LGALS8, NANS, RPL38, GUK1, EFHD1, EIF5A,
CD44, RNF44, DES, IDS, CALB1, QKI, KCTD12, CD55, IL1R1, PGAM1, SPARC, NPY, GADD45B, NOP16, ISG20, VEGFC, ENSA, NTRK2, AMIGO2, SNRPE, BLNK, LAPTM4B, GLS, KRT1, FDFT1,
DNAJC12, EXOSC4, SLC22A5, CHD7, ATXN1, HAMP, LGALS3BP, COL6A3, HPGD, BAG3, ADD3, SDC2, DSE, KLF13, EMP1, ALCAM, HP, LOXL2, RHOBTB3, NRN1, CACNA2D2, CD24, BASP1, AEBP1, PDZK1,
SEC24A, PLS3, MYCN, ID1, C4BPA, FCGBP, SERPINF1, TCEAL9, GSTM3, DEFA4, ITSN1, SPON1, PLCB3, KMO, PDZK1IP1, BRD4, IPO9, ITPRID2, ZWILCH, SLC16A1, CRYL1, RPL37A, FAM111A, SERPINB9, ZFP64,
ZMIZ1, RNF6, SNRPB, SMARCE1, FAF2, KRT15, NMU, INSIG1, DIPK1A, MAFF, ITGB1, GPNMB, SLC25A13, KRT6A, RNF167, MVP, FUS, SCRIB, JRKL, HHEX, LAMP2, STK17B, BAG5, GPM6B, MSMB,
AKR1C1, SNX10, DNAJC6, CHRDL1, PTMA, COPS3, YY1, NIBAN1, ATP8B1, NASP, OSBPL8, CXCL13, IL7R, BST2, RIN2, CDK19, PCNA, TGIF1, ENPP2, NR2F1, NMI, CD36, PCDH9, MEIS1, MTDH,
CCND2, TCF7, PRR7, PDE10A, LIG1, CREM, PDE4DIP, S100A10, USP7, GSN, SLC35F2, CDC5L, RRM1, CHMP4A, CPM, FABP7, WNT5A, COPS2, PSMA7, RIPK2, CD52, RAPGEF5, MARCKS, SRSF5, FTO,
CLC, L1TD1, ACP3, NECTIN3, RAP1GAP, PEG3, PNO1, C2CD5, CTSL, MMP7, SLC12A2, TUBB4B, ZNF7, SLC2A6, CHERP, COL15A1, UBE2E3, CDH11, STC2, NUP88
